# SA-427069

Organism: Homo sapiens
Source: Enrichr library LINCS L1000 Chem Pert Consensus Sigs
Set type: genes differentially expressed after treatment with a drug or compound
Resource: https://maayanlab.cloud/sigcom-lincs/#/Download

Up-regulated or higher (246):
G0S2, KLRK1, CTSH, STK38, RNF43, GZMM, FCMR, NCKAP1L, TNFRSF25, S100A8, GPX2, OAS3, CX3CR1, FABP4, GNLY, HSPE1, MME, S100A2, MNAT1, CYBB, IFI44L, MAVS, XPO7, DDRGK1, AR,
HNRNPH1, AUTS2, LSM8, RAP2A, FBXW12, LSM5, HK3, THBS2, FBN2, CCND2, GTF2IRD1, OPHN1, IL7R, STAG2, TUBA4A, TNKS2, ASPN, STK16, UFM1, RNASE3, ARPC2, CREB1, TOB2, LMO4, IFITM1,
RBM23, STARD13, TAF15, TBC1D4, PDZRN3, CCR7, F13A1, NKG7, PLCB4, G3BP1, SPART, CTSK, HDGFL3, MMP14, ADAMTS1, NOTCH2NLA, HERC6, S100A9, TYROBP, DACH1, SCYL3, GABRE, TLR4, ADIPOQ, REXO2,
FXYD3, PDCD4, CCL4, MAX, MKNK2, TBL1X, SNRPE, HBB, TM9SF2, SCD5, RNF6, PURA, IL13RA2, GPR137B, ITGA7, ZEB2, RNF167, NDUFA1, CASP2, HSPH1, RRAS, BCL2A1, CSTA, FPR2, CDV3,
PLEKHG3, CD52, PCP4, CDC42SE1, USP18, FRS2, SRPX, IRS2, TSEN2, SLC11A1, IGHMBP2, IL10RA, GZMA, CAPZA1, CFD, KLF2, MB, ANXA3, REEP5, CD81, SPDL1, CYP4B1, TFF1, OXTR, BST2,
IRAK1, RARRES2, CEACAM5, AQP9, INTS6, UBE3C, SAP18, STK38L, PCLAF, IFIT1, UQCRB, ALDH1A3, PIP, IFI6, STK10, LYPLA1, NAMPT, SERPINB2, C3AR1, TSPO, IFI27, ANXA6, N4BP2L2, FCN1, LDLRAP1,
UPK1A, ZFP36L1, RAD23B, PIK3R1, UQCR11, CST7, RAD54B, GBP1, HERC5, ISG15, S100A11, ISL1, MCL1, OLFML2B, RAB5IF, ECM1, THBS1, PLIN1, MLPH, AOAH, SDCBP, MECOM, ITGAM, DKK1, PDIA3,
ADH1B, EGFL6, GLUL, MNDA, ZNF160, RAB13, UQCRQ, OAS2, POMP, SCG5, RBL2, LUM, CHRDL1, TTC39A, DDR2, DCAF6, RPS17, DES, IL1B, IFI44, ACSL1, PHYH, ATP5ME, VBP1, LYST,
EGR1, COL7A1, PIN4, CD36, PDE4DIP, ETS1, OAS1, ATOX1, LTB, FHL1, CXCL13, PFKFB3, KANK2, MSX1, SLC24A3, AK4, ZBTB38, SPARC, COL16A1, ISG20, S100P, ARGLU1, GCA, PTPRCAP, EXOSC8,
DEK, CXCL10, IL1RN, RPL26, SEC61G, TCL1A, C5AR1, GPNMB, ARMCX1, ACKR3, CDC25B, ARAP3, NRIP1, FPR1, SCUBE2, GSTM3, ATMIN, ATF1, GZMH, BCHE, BTG1

Down-regulated or lower (247):
A2M, ABCB1, ABCG2, ACAT2, ACSF2, ACTA2, ACVR1B, ADA2, ADCY2, ADD3, ADGRF5, AGT, AHSG, AIMP1, ALDH1A1, ALDH5A1, ANKMY2, ANOS1, ANPEP, APLP2, APOA2, APOB, APOC2, AQP1, AQP3,
ARHGDIA, ARHGDIB, ARHGEF3, ASRGL1, BBOX1, BRINP3, CA12, CA2, CADM1, CCN1, CCN2, CD177, CD1B, CD59, CD93, CDC20, CDKN2C, CENPX, CEP70, CHEK2, CHI3L1, CHL1, CHN2, CHST15, CLCA4,
CLDN8, CLIC5, CNN3, COBL, COL3A1, COL6A3, CPE, CPM, CRIP1, CX3CL1, DCTD, DCX, DDX10, DHCR24, DHRS11, DIDO1, DLK1, DMD, DMTF1, DPP4, EFNA1, EIF5B, ELMO1, ESM1, ETNK1,
EZR, FABP1, FABP5, FABP7, FASTKD5, FBP1, FBXO21, FGFR3, FKBP1B, FLT1, FOLR1, FOXG1, FOXN3, FRMD4B, FRZB, FSCN1, FTSJ3, GALC, GALNT6, GATM, GBA3, GCG, GFAP, GIPC2, GLDC,
GNAI2, GOLM1, GPD1L, GPM6A, GPX3, GRAMD1C, GRIA2, GSE1, GTPBP8, GUCA2A, HHEX, HLF, HOXD1, ICAM1, ICAM4, ID1, IFNGR1, IGF2BP3, IGFBP4, IL1R1, IL1R2, ING2, IQGAP2, ITIH2, ITM2C,
ITPR1, ITPR2, JAG1, JAM3, LACTB2, LAMP3, LGALS2, LRRC19, LY75, LZTFL1, MAL, MAOB, MAP7, MDK, MPC1, MS4A12, MT1E, MT1M, MZB1, NCALD, NDP, NEDD9, NFATC3, NID2, NINJ2,
NPTX2, NR3C2, NSF, NTRK2, ODC1, OGFOD3, OSMR, OVGP1, P2RX5, P3H2, PAPSS1, PCSK6, PDGFD, PDGFRA, PEG10, PEG3, PELI1, PIP4K2C, PLCL2, PLLP, PLPPR1, PLSCR4, PLXNB2, PON2, PON3,
POSTN, PRKCA, PSMC3, PSMG1, PTN, PTP4A1, PTPN7, PTTG1IP, RAB11FIP1, RAPGEF5, RBKS, RCAN1, RCAN2, RGCC, ROBO1, RPS6KA2, RRAD, RRP1B, RUFY3, RUVBL2, SCGB1A1, SCGB2A2, SCN3A, SCNN1A, SCRG1,
SEC14L1, SERPINA1, SGCE, SI, SIK3, SLC1A1, SLC26A3, SLC27A2, SLC34A2, SLC4A4, SMPDL3A, SOSTDC1, SPARCL1, ST18, SUMO3, TAGLN, TCIM, TENT5C, TF, TGFB1, TM4SF1, TMEM243, TMPRSS2, TMSB15A, TMT1A,
TOMM20, TOX, TPPP3, TPSAB1, TPSB2, TSPAN7, TUBB2A, TUBB2B, TUBB3, TUBB4B, UBE2G2, UGT2A3, UGT2B17, UGT2B28, WIF1, XPNPEP1, YTHDF1, ZEB1, ZFP36L2, ZG16, ZMAT3, ZSCAN18
